# Partial Complete Trem2 Tauopathy GSE118628 1

Organism: Mus musculus
Source: Enrichr library RNAseq Automatic GEO Signatures Mouse
Set type: genes differentially expressed between conditions of a GEO RNA-seq study

Up-regulated or higher (250):
Abca2, Abcb10, Abcd3, Acadvl, Acot11, Acsbg1, Adamts1, Adgre1, Aldh3b1, Alkbh3, Alpk1, Apol8, Arl2, Arrdc1, Aspa, Atp1a2, B4galt1, BC037034, Bcan, Bdh2, Bnip2, C1qc, Cactin, Casc3, Cavin3,
Ccdc97, Ccnk, Cct3, Cd151, Cd33, Cdk1, Chsy1, Ckb, Cldn11, Copa, Coro1b, Cotl1, Cox4i1, Cpt2, Crip1, Cryab, Cryz, Ctdsp2, Ctsb, Ctsd, Ctsz, Cuta, D2hgdh, Dapp1, Ddc,
Ddx28, Dio2, Dnajb2, Dpm3, Dusp16, Dynll2, Edf1, Eif1, Eif4a3, Elovl5, Endog, Enpp6, Entrep1, Epas1, Ephx1, Esrra, Fads1, Fcgr3, Fgfr2, Fibp, Fmnl3, Fndc10, Frmd8, Ftl1, Gamt,
Gas2l2, Gga1, Gjc2, Glo1, Gm18537, Gm20430, Gm21970, Gm29216, Gm34583, Gm9755, Gnb1, Gns, Gsn, Gstm5, Gstt3, Gtf2i, Gtpbp1, Gusb, H2-K1, Heg1, Hexb, Hmga1, Htra1, Hyi, Icam2,
Idh3b, Idh3g, Ifitm3, Ighm, Igsf21, Il33, Inf2, Ivns1abp, Kcnj11, Lamp1, Lpar1, Lsm7, Lst1, Mapk8ip1, Mbd3, Megf10, Mgat5, Mier2, Mif4gd, Mlc1, Mllt1, Mmp15, Mocs1, Mog, Mon1a,
Mrpl2, Mrpl37, Mrpl54, Naprt, NAT6, Ndrg1, Ndst1, Ndufs7, Nkain1, Nkapl, Nono, Cnp, Npy, Nsmf, Ntmt1, Ogdh, Or10ad1, Ormdl3, P2rx7, P4hb, Pacs2, Pcsk6, Pcx, Pdlim2, Pdlim4,
Pex39, Pfdn6, Pfkfb3, Pgls, Pgm2, Phgdh, Phldb1, Picalm, Pink1, Pkm, Plaat3, Plekhh1, Plk3, Plod3, Plp1, Plpp2, Plpp7, Plxnb2, Poll, Pomgnt2, Pou6f1, Ppp1cc, Prdx5, Prelid1, Prkd3,
Prmt3, Prnp, Prpsap1, Psmb8, Ptpn23, Pmp22, Qdpr, Qki, Rasa4, Rbm15, Rbp1, Rela, Ret, Rgs10, Rnasek, RP23-74O12.8, Rpl22, Rpl3, Rpl37rt, Rps11, Rps15, Rps6, Rras, S100a16, S100pbp,
Sall2, Sbsn, Scarb2, Sccpdh, Selenom, Septin4, Serinc5, Sertad2, Sez6, Sharpin, Sipa1, Sirt2, Slc2a8, Slc32a1, Slc39a13, Smim20, Smpdl3a, Smurf1, Smyd5, Stat3, Syngr2, Tagln2, Taldo1, Tgfb3, Tle4,
Tmbim1, Tmem119, Tmem160, Tmem229a, Tmem278, Tmem41a, Tmem63a, Tppp3, Trap1, Trf, Tsen34, Tspo, Ttyh2, Ubc, Ube3b, Ufc1, Usp50, Vamp3, Vamp5, Vmac, Wbp1, Wscd1, Zdhhc4, Zfp787, Znfx1

Down-regulated or lower (250):
5730455P16Rik Adgrl1 Adgrl3 Agfg2 Ajap1 Akap11 Alkbh8 Als2cl Anapc16 Anp32a Ap1s3 Aqp7 Arhgap32 Ark2c Arsj Atn1 Atp2b4 Atxn7l2 Atxn7l3 Basp1 Bbip1 Bcl7a Becn1 Bloc1s3 Brinp3
C1galt1c1 C2cd4c Cacna2d1 Cadm1 Cadm3 Cadm4 Camk2a Ccnjl Cd47 Cdc73 Cdh2 Cdkl4 Cenpc1 Cetn3 Chic1 Cib2 Clasp1 Clstn3 Cnpy4 Cntn4 Col23a1 Coq5 Dact3 Dcaf6 Dhrsx
Dlg2 Dnajb12 Dnajb14 Dnajc10 Dusp7 Dzank1 E2f4 Eif4e3 Elavl3 Elfn1 Elovl4 Erc2 Etnppl Evc2 Fam227a Fip1l1 Fos Fuz Gap43 Gas2 Glra3 Gm10222 Gm10286 Gm11960 Gm14416
Gm14735 GM20388 Gm20589 Gm21988 GM28048 Gm28906 Gm5987 Gpr39 Gprasp3 Grk3 Grm1 Gtf2h5 Gtpbp2 Gucy2g Haus8 Hdac2 Hdac3 Hypk Ier5l Igf2r Igfn1 Ikzf2 Ildr2 Itga4 Kctd4
Kdm7a Kin Klhdc2 Kpna3 Kpna4 L3mbtl2 Limd2 Lonrf1 Lsamp Lypd1 Lyrm7 Map6 Mbd4 Mical2 Mocs3 mt-Nd5 Mtrr Mtss2 Mybl2 Ndufaf8 Nedd4 Neil1 Nipsnap1 Nlgn2 Nmrk2
Nol3 Nova2 Nptn Nr4a3 Nsf Ntf3 Nucb1 Numb Ogfod1 Ogfrl1 Pabpc1 Pacsin1 Pcdha3 Pcnx4 Pde6h Pdxdc1 Pdzrn3 Pea15a Pfdn4 Pfkl Pgbd1 Phf12 Phlpp2 Phyhip Pik3c3
Pip5k1b Pkib Plat Plin1 Ccn3 Plxnc1 Plxnd1 Pparg Ppfia2 Ppil2 Ppp1r11 Ppp1r15b Ppp2r3c Prdm10 Prdm11 Ptar1 Purb Qtman Rab11fip2 Rab5c Rab6b Rap2a Rapgefl1 Rbfox2 Rbm8a
Reck Rfc5 Rnd1 Rnf10 Rnf111 Rsph3a Rtn4r Rxylt1 Scn2a Selenow Septin9 Sestd1 Shank1 Sipa1l1 Slc15a3 Slc25a42 Slc38a10 Slc38a7 Slc60a1 Sms-ps Sntg1 Spire2 Spop Srsf9 Rp2
Strn3 Stxbp4 Sub1 Susd6 Syt5 Syt7 Tada3 Taf1 Taf2 Tars3 Tbc1d24 Tceal7 Tceal9 Tecpr2 Tedc2 Tmem150b Tmem50a Tnpo3 Tob1 Traf7 Trio Tspyl5 Tufm Ubap2l Ube2s
Unc5d Usp17la Vps18 Vwa3a Wdhd1 Wdr17 Xpo7 Yipf2 Yipf3 Ypel1 Zbtb11 Zbtb26 Zbtb43 Zbtb49 Zdhhc13 Zdhhc21 Zfp282 Zfp30 Zfp457 Zfp51 Zfp583 Zfp605 Zfp9 Zfp953 Znrf3

Study: GSE118628
